CPC013 A375 6H-BRD-K58900438-10.0
Homo sapiens, Enrichr library LINCS L1000 Chem Pert

Set type: genes differentially expressed after treatment with a drug or compound
Resource: https://clue.io/

Up-regulated or higher (49):
ENSA, ARHGAP12, CDY1, NFIB, BSPRY, CFH, KERA, NREP, APAF1, CNGB3, AKAP13, WSB1, TBC1D1, RASA1, AURKA, ITGA8, BRD3OS, DECR1, TMEM258, MELK, ZNF586, PHGDH, CHCHD7, GAPDH, CDHR1,
CLU, NOP14-AS1, CENPC, MTHFD2, PSG3, POLG2, XPNPEP2, HSPH1, CEP68, PTK2B, ZNF10, NCKAP1, DVL1, FAM120A, C6orf62, HNRNPA3, DECR2, GYG2, BMP3, ALMS1, CLIP1, PWP1, HSP90B1, MIA2

Down-regulated or lower (48):
DAXX, LINC01565, CYLD, ADAMTS7, DNAJB5, NPRL3, PTPN21, NIPSNAP1, H2BC8, AQP1, TNFRSF4, DAG1, ARHGAP25, EPB41L1, ATXN10, ATXN7L1, ECPAS, CTNNA1, ATP2C1, CDK17, F11R, APPBP2, NQO2, EBP, BCR,
CHN2, CARMIL1, DPYSL4, OGFRL1, PLXND1, ACSBG1, CTTN, CPNE3, NTRK2, ZNF443, AKR1C1, SGCB, UTP25, BNC2, MYRF, BCLAF1, ARPC2, EXOG, CMPK1, ADK, CYP3A43, ADCY2, DNAJC9
